Organism: Homo sapiens
Source: CM4AI KOLF21J CRISPRi Gene Perturbation Atlas, Harmonizome

Up-regulated genes (241):
ABCA10, ABCC9, ABHD1, ABI3, ACOT12, AEN, AK9, ALOX15B, AMH, ANKRD13C, ANKRD17, ANKRD53, ANKS4B, AQP10, AQP9, ARHGAP20, ARMH2, ARR3, ART3, BFSP2, BIN2, C11orf87, C20orf144, CACNG1, CARF,
CATSPER3, CCDC154, CCDC83, CCNF, CELA1, CH25H, CHST5, CIMIP4, CNTF, COL11A2, CPAMD8, CST1, CST9, CYP2A13, CYP3A43, CYP4B1, DNAJC12, DNAJC5G, DOCK1, DPEP2, DRC1, DRGX, EDN2, EHMT1, EIF2S3B,
EMC1, EPHB3, ERICH5, FADS6, FAIM2, FAM167B, FAM204A, FCER2, FGF17, FGF5, FLACC1, FXYD2, GABRA4, GABRR3, GALR2, GATA3, GBA3, GCNT1, GDPD4, GGPS1, GGTA1, GJD4, GNG13, GNG8, GOLGA6A,
GOLGA6D, GOLGA8K, GPATCH2L, GPR160, GPRC5A, HAMP, HEATR5A, HEPACAM, HRCT1, HSF2BP, HSPB2, HTR4, IAPP, IDO1, IDO2, IGF2BP3, IGIP, IL4I1, IL5, IL6, INTS9, ISLR2, ISM2, ITSN2, KCNC2,
KCNK3, KHDC1L, KLHL6, KLRG2, KRT13, KRT14, KRT27, KRTAP5-11, LCN2, LMO1, LOXHD1, LOXL4, LRIT3, LRRC72, LY6G6C, MAEL, MAPK8IP2, MARCHF10, MARS2, MICB, MORN5, MPP4, MS4A6E, MST1, MT4,
MUSTN1, MYO1A, MYOCOS, NFE2L2, NOS2, NPFFR1, NPIPB8, NPR3, NSG2, NSUN3, NTRK1, NUDT18, NUP88, NWD2, NXPH3, OGFRL1, OLIG3, ONECUT1, OOSP1, OPN1SW, OR13A1, OR2AJ1, OR2AT4, OR52A5, OR52P1,
OR5V1, ORM2, OTOF, P2RX1, P2RX7, PDE4A, PDK4, PDLIM1, PEX19, PI15, PLAAT2, PLEKHN1, POFUT2, PRKACA, PRSS33, PTCH2, PTGER4, PTPN22, RAG2, RASAL3, RFPL2, RNASE1, RNGTT, RS1, RUNX3,
S100Z, SCN10A, SCNN1D, SCRT2, SERPINB8, SGCG, SLC13A5, SLC17A6, SLC22A11, SLC23A3, SLC28A2, SLC35G5, SLC51B, SLC5A2, SLC5A3, SLC5A7, SLC6A11, SLC9A2, SMTNL1, SOAT2, SPACA1, SPC24, SPI1, SQOR, SSTR1,
ST18, ST8SIA6, STAB1, STMND1, STYXL2, TACSTD2, TDRD9, TEKT2, TEN1, TEX35, TICAM2, TIE1, TLDC2, TMEM132E, TMEM236, TMEM82, TMPPE, TMPRSS6, TMTC3, TREX2, TRIM67, TRPM1, UNC45A, UPK3B, USP6NL,
VHL, VN1R1, VPS26B, VWA3B, VWC2L, WDR93, WFDC3, XAF1, YIPF7, ZC3H7A, ZC3H7B, ZNF134, ZNF317, ZNF436, ZNF541, ZNF644

Silenced gene: CARMIL3
